Organism: Homo sapiens
Source: Harmonizome dataset DeepCoverMOA Drug Mechanisms of Action
Set type: drug perturbation
Association: gene-small molecule associations by differential expression of gene following small molecule perturbation
Measurement: protein expression by mass spectrometry

High expression (100):
- ABHD2 (abhydrolase domain containing 2, acylglycerol lipase)
- C14orf93 (chromosome 14 open reading frame 93)
- HMGCR (3-hydroxy-3-methylglutaryl-CoA reductase)
- HMGCS1 (3-hydroxy-3-methylglutaryl-CoA synthase 1)
- FDFT1 (farnesyl-diphosphate farnesyltransferase 1)
- SQLE (squalene epoxidase)
- MSMO1 (methylsterol monooxygenase 1)
- PCSK9 (proprotein convertase subtilisin/kexin type 9)
- IDI1 (isopentenyl-diphosphate delta isomerase 1)
- SCD (stearoyl-CoA desaturase)
- TSPAN3 (tetraspanin 3)
- OGG1 (8-oxoguanine DNA glycosylase)
- HSD17B7 (hydroxysteroid 17-beta dehydrogenase 7)
- CYP51A1 (cytochrome P450 family 51 subfamily A member 1)
- APOB (apolipoprotein B)
- DHCR7 (7-dehydrocholesterol reductase)
- DHCR24 (24-dehydrocholesterol reductase)
- FSD1L (fibronectin type III and SPRY domain containing 1 like)
- MVK (mevalonate kinase)
- LDLR (low density lipoprotein receptor)
- SC5D (sterol-C5-desaturase)
- STARD4 (StAR related lipid transfer domain containing 4)
- SCNN1A (sodium channel epithelial 1 subunit alpha)
- CCDC9 (coiled-coil domain containing 9)
- ABHD3 (abhydrolase domain containing 3, phospholipase)
- LSS (lanosterol synthase)
- LPIN1 (lipin 1)
- MVD (mevalonate diphosphate decarboxylase)
- FADS1 (fatty acid desaturase 1)
- ACSS2 (acyl-CoA synthetase short chain family member 2)
- ACAT2 (acetyl-CoA acetyltransferase 2)
- NAGPA (N-acetylglucosamine-1-phosphodiester alpha-N-acetylglucosaminidase)
- MACIR (macrophage immunometabolism regulator)
- S100A14 (S100 calcium binding protein A14)
- CD63 (CD63 molecule)
- GCH1 (GTP cyclohydrolase 1)
- SCARB1 (scavenger receptor class B member 1)
- NEU1 (neuraminidase 1)
- DOCK11 (dedicator of cytokinesis 11)
- ALDOC (aldolase, fructose-bisphosphate C)
- TNXB (tenascin XB)
- KLHDC3 (kelch domain containing 3)
- TMEM97 (transmembrane protein 97)
- BOK (BCL2 family apoptosis regulator BOK)
- ISL2 (ISL LIM homeobox 2)
- GGPS1 (geranylgeranyl diphosphate synthase 1)
- SMIM19 (small integral membrane protein 19)
- MCOLN3 (mucolipin TRP cation channel 3)
- PDP2 (pyruvate dehydrogenase phosphatase catalytic subunit 2)
- ERG28 (ergosterol biosynthesis 28 homolog)
- SPIRE2 (spire type actin nucleation factor 2)
- UBE2J2 (ubiquitin conjugating enzyme E2 J2)
- BORCS5 (BLOC-1 related complex subunit 5)
- FDPS (farnesyl diphosphate synthase)
- NHSL1 (NHS like 1)
- TRMT2B (tRNA methyltransferase 2B)
- NDFIP1 (Nedd4 family interacting protein 1)
- RNF6 (ring finger protein 6)
- BSDC1 (BSD domain containing 1)
- NSDHL (NAD(P) dependent 3-beta-hydroxysteroid dehydrogenase NSDHL)
- PSMD4 (proteasome 26S subunit ubiquitin receptor, non-ATPase 4)
- NRP1 (neuropilin 1)
- TACSTD2 (tumor associated calcium signal transducer 2)
- MCL1 (MCL1 apoptosis regulator, BCL2 family member)
- NPC1 (NPC intracellular cholesterol transporter 1)
- BRCA2 (BRCA2 DNA repair associated)
- ZNF526 (zinc finger protein 526)
- TULP3 (TUB like protein 3)
- DBI (diazepam binding inhibitor, acyl-CoA binding protein)
- SMOX (spermine oxidase)
- S100A6 (S100 calcium binding protein A6)
- TIGD5 (tigger transposable element derived 5)
- AREG (amphiregulin)
- PAIP2 (poly(A) binding protein interacting protein 2)
- CYB5B (cytochrome b5 type B)
- EMC10 (ER membrane protein complex subunit 10)
- TMEM39B (transmembrane protein 39B)
- FASN (fatty acid synthase)
- MMAB (metabolism of cobalamin associated B)
- GJB3 (gap junction protein beta 3)
- CLASP1 (cytoplasmic linker associated protein 1)
- LSM5 (LSM5 homolog, U6 small nuclear RNA and mRNA degradation associated)
- CALM2 (calmodulin 2)
- SAYSD1 (SAYSVFN motif domain containing 1)
- AKAP6 (A-kinase anchoring protein 6)
- TMEM41B (transmembrane protein 41B)
- PLPP2 (phospholipid phosphatase 2)
- FAR1 (fatty acyl-CoA reductase 1)
- ZBTB44 (zinc finger and BTB domain containing 44)
- CR2 (complement C3d receptor 2)
- MIF4GD (MIF4G domain containing)
- ACACB (acetyl-CoA carboxylase beta)
- RETSAT (retinol saturase)
- ACLY (ATP citrate lyase)
- GTF2IRD1 (GTF2I repeat domain containing 1)
- PRKAA2 (protein kinase AMP-activated catalytic subunit alpha 2)
- SLC25A1 (solute carrier family 25 member 1)
- ICAM5 (intercellular adhesion molecule 5)
- SREBF2 (sterol regulatory element binding transcription factor 2)
- TIMM13 (translocase of inner mitochondrial membrane 13)

Low expression (100):
- LRIG3 (leucine rich repeats and immunoglobulin like domains 3)
- HSCB (HscB mitochondrial iron-sulfur cluster cochaperone)
- AASDH (aminoadipate-semialdehyde dehydrogenase)
- DMWD (DM1 locus, WD repeat containing)
- ZSWIM1 (zinc finger SWIM-type containing 1)
- ACTBL2 (actin beta like 2)
- TTLL4 (tubulin tyrosine ligase like 4)
- VASN (vasorin)
- ADIPOR1 (adiponectin receptor 1)
- FMNL3 (formin like 3)
- VAV1 (vav guanine nucleotide exchange factor 1)
- GBA1 (glucosylceramidase beta 1)
- ZNF776 (zinc finger protein 776)
- ABHD18 (abhydrolase domain containing 18)
- ATP8B3 (ATPase phospholipid transporting 8B3)
- TPRG1L (tumor protein p63 regulated 1 like)
- ASAH1 (N-acylsphingosine amidohydrolase 1)
- TSPAN4 (tetraspanin 4)
- ZNF276 (zinc finger protein 276)
- PICK1 (protein interacting with PRKCA 1)
- MT1F (metallothionein 1F)
- CRTC1 (CREB regulated transcription coactivator 1)
- FSIP2 (fibrous sheath interacting protein 2)
- PIP (prolactin induced protein)
- CA8 (carbonic anhydrase 8 (inactive))
- B3GLCT (beta 3-glucosyltransferase)
- PARP16 (poly(ADP-ribose) polymerase family member 16)
- NLRX1 (NLR family member X1)
- ADM (adrenomedullin)
- ATP8B1 (ATPase phospholipid transporting 8B1)
- RNPEPL1 (arginyl aminopeptidase like 1)
- INPP5E (inositol polyphosphate-5-phosphatase E)
- IRF9 (interferon regulatory factor 9)
- CERK (ceramide kinase)
- KCNAB2 (potassium voltage-gated channel subfamily A regulatory beta subunit 2)
- EFCAB14 (EF-hand calcium binding domain 14)
- ALDH1A1 (aldehyde dehydrogenase 1 family member A1)
- TCEA2 (transcription elongation factor A2)
- PLSCR1 (phospholipid scramblase 1)
- PARP3 (poly(ADP-ribose) polymerase family member 3)
- CYB561 (cytochrome b561)
- LIPA (lipase A, lysosomal acid type)
- RBM4B (RNA binding motif protein 4B)
- ATL1 (atlastin GTPase 1)
- ABCA3 (ATP binding cassette subfamily A member 3)
- ADGRG6 (adhesion G protein-coupled receptor G6)
- BRSK2 (BR serine/threonine kinase 2)
- MALSU1 (mitochondrial assembly of ribosomal large subunit 1)
- TOR4A (torsin family 4 member A)
- EVL (Enah/Vasp-like)
- FBXO17 (F-box protein 17)
- DKK1 (dickkopf Wnt signaling pathway inhibitor 1)
- NR1D2 (nuclear receptor subfamily 1 group D member 2)
- CDC42SE2 (CDC42 small effector 2)
- UGCG (UDP-glucose ceramide glucosyltransferase)
- TMUB2 (transmembrane and ubiquitin like domain containing 2)
- TMCO4 (transmembrane and coiled-coil domains 4)
- LMLN (leishmanolysin like peptidase)
- SPAG17 (sperm associated antigen 17)
- NPRL2 (NPR2 like, GATOR1 complex subunit)
- ZNF267 (zinc finger protein 267)
- ARHGAP22 (Rho GTPase activating protein 22)
- RAP1GAP (RAP1 GTPase activating protein)
- DUSP14 (dual specificity phosphatase 14)
- SLC6A8 (solute carrier family 6 member 8)
- FBXO45 (F-box protein 45)
- FGF2 (fibroblast growth factor 2)
- NAA20 (N-alpha-acetyltransferase 20, NatB catalytic subunit)
- FCHO1 (FCH and mu domain containing endocytic adaptor 1)
- PIGU (phosphatidylinositol glycan anchor biosynthesis class U)
- MRPL16 (mitochondrial ribosomal protein L16)
- GAS2L1 (growth arrest specific 2 like 1)
- TMPO (thymopoietin)
- H3C15 (H3 clustered histone 15)
- JOSD1 (Josephin domain containing 1)
- ATM (ATM serine/threonine kinase)
- HES1 (hes family bHLH transcription factor 1)
- ATG13 (autophagy related 13)
- ARL4C (ARF like GTPase 4C)
- FKBPL (FKBP prolyl isomerase like)
- ESYT2 (extended synaptotagmin 2)
- RCAN3 (regulator of calcineurin 3)
- ANO8 (anoctamin 8)
- CNTNAP3 (contactin associated protein family member 3)
- SOX6 (SRY-box transcription factor 6)
- ILRUN (inflammation and lipid regulator with UBA-like and NBR1-like domains)
- ARHGEF28 (Rho guanine nucleotide exchange factor 28)
- MYL9 (myosin light chain 9)
- C9orf72 (C9orf72-SMCR8 complex subunit)
- SVIP (small VCP interacting protein)
- KBTBD4 (kelch repeat and BTB domain containing 4)
- MRPL33 (mitochondrial ribosomal protein L33)
- PXDN (peroxidasin)
- BMP8A (bone morphogenetic protein 8a)
- GTF3A (general transcription factor IIIA)
- PDE9A (phosphodiesterase 9A)
- ING2 (inhibitor of growth family member 2)
- PPT1 (palmitoyl-protein thioesterase 1)
- MRPS30 (mitochondrial ribosomal protein S30)
- MVB12B (multivesicular body subunit 12B)

Gene set: L-741
Link: https://pubchem.ncbi.nlm.nih.gov/compound/133633
